Organism: Homo sapiens
Source: Enrichr library LINCS L1000 Chem Pert
Set type: genes differentially expressed after treatment with a drug or compound
Resource: https://clue.io/

Up-regulated or higher (104):
- HMGCS1 (3-hydroxy-3-methylglutaryl-CoA synthase 1)
- DUSP1 (dual specificity phosphatase 1)
- DHRS2 (dehydrogenase/reductase 2)
- DNAJB1 (DnaJ heat shock protein family (Hsp40) member B1)
- IER5 (immediate early response 5)
- ODC1 (ornithine decarboxylase 1)
- SAT1 (spermidine/spermine N1-acetyltransferase 1)
- BRD2 (bromodomain containing 2)
- HERPUD1 (homocysteine inducible ER protein with ubiquitin like domain 1)
- CLU (clusterin)
- MT1M (metallothionein 1M)
- KLF4 (KLF transcription factor 4)
- DDIT3 (DNA damage inducible transcript 3)
- CHAC1 (ChaC glutathione specific gamma-glutamylcyclotransferase 1)
- PIK3R3 (phosphoinositide-3-kinase regulatory subunit 3)
- AKR1C2 (aldo-keto reductase family 1 member C2)
- ASS1 (argininosuccinate synthase 1)
- ME1 (malic enzyme 1)
- H2BC12 (H2B clustered histone 12)
- NRCAM (neuronal cell adhesion molecule)
- SNX11 (sorting nexin 11)
- COCH (cochlin)
- HYOU1 (hypoxia up-regulated 1)
- WIF1 (Wnt inhibitory factor 1)
- TUBB2A (tubulin beta 2A class IIa)
- SLC30A1 (solute carrier family 30 member 1)
- PI3 (peptidase inhibitor 3)
- SFN (stratifin)
- RHOB (ras homolog family member B)
- SLPI (secretory leukocyte peptidase inhibitor)
- HEXIM1 (HEXIM P-TEFb complex subunit 1)
- EPHX1 (epoxide hydrolase 1)
- FAM117A (family with sequence similarity 117 member A)
- GJA1 (gap junction protein alpha 1)
- UGDH (UDP-glucose 6-dehydrogenase)
- ADM (adrenomedullin)
- C1orf115 (chromosome 1 open reading frame 115)
- LAMP3 (lysosome associated membrane protein 3)
- WARS1 (tryptophanyl-tRNA synthetase 1)
- PELI1 (pellino E3 ubiquitin protein ligase 1)
- H1-2 (H1.2 linker histone, cluster member)
- PMAIP1 (phorbol-12-myristate-13-acetate-induced protein 1)
- CELF2 (CUGBP Elav-like family member 2)
- FAS (Fas cell surface death receptor)
- S100A9 (S100 calcium binding protein A9)
- TFF3 (trefoil factor 3)
- PDZD2 (PDZ domain containing 2)
- NPC1 (NPC intracellular cholesterol transporter 1)
- ZFP36 (ZFP36 zinc finger CCCH-type)
- DNAJB9 (DnaJ heat shock protein family (Hsp40) member B9)
- TUFT1 (tuftelin 1)
- DHCR24 (24-dehydrocholesterol reductase)
- PPL (periplakin)
- KRT5 (keratin 5)
- KDM3A (lysine demethylase 3A)
- SESN1 (sestrin 1)
- ITM2A (integral membrane protein 2A)
- CD55 (CD55 molecule (Cromer blood group))
- ASNS (asparagine synthetase (glutamine-hydrolyzing))
- SLC7A11 (solute carrier family 7 member 11)
- RYBP (RING1 and YY1 binding protein)
- CES1 (carboxylesterase 1)
- AKAP8L (A-kinase anchoring protein 8 like)
- JUNB (JunB proto-oncogene, AP-1 transcription factor subunit)
- CYTH1 (cytohesin 1)
- EFNA1 (ephrin A1)
- RGS2 (regulator of G protein signaling 2)
- CDKN1A (cyclin dependent kinase inhibitor 1A)
- CX3CR1 (C-X3-C motif chemokine receptor 1)
- BTG2 (BTG anti-proliferation factor 2)
- BAG3 (BAG cochaperone 3)
- ATF3 (activating transcription factor 3)
- ATF4 (activating transcription factor 4)
- CITED2 (Cbp/p300 interacting transactivator with ED-rich tail 2)
- HSP90B1 (heat shock protein 90 beta family member 1)
- KRT19 (keratin 19)
- RAB11FIP1 (RAB11 family interacting protein 1)
- KIF5C (kinesin family member 5C)
- FOSB (FosB proto-oncogene, AP-1 transcription factor subunit)
- IFRD1 (interferon related developmental regulator 1)
- PIK3C2B (phosphatidylinositol-4-phosphate 3-kinase catalytic subunit type 2 beta)
- GADD45B (growth arrest and DNA damage inducible beta)
- ID2 (inhibitor of DNA binding 2)
- SPP1 (secreted phosphoprotein 1)
- IL1R2 (interleukin 1 receptor type 2)
- PEG3 (paternally expressed 3)
- GADD45A (growth arrest and DNA damage inducible alpha)
- S100A8 (S100 calcium binding protein A8)
- TTC39A (tetratricopeptide repeat domain 39A)
- ZC3H15 (zinc finger CCCH-type containing 15)
- FOS (Fos proto-oncogene, AP-1 transcription factor subunit)
- TXNL4B (thioredoxin like 4B)
- HSPA6 (heat shock protein family A (Hsp70) member 6)
- RND3 (Rho family GTPase 3)
- RIOK3 (RIO kinase 3)
- NEFH (neurofilament heavy chain)
- S100P (S100 calcium binding protein P)
- HMOX1 (heme oxygenase 1)
- HSPB8 (heat shock protein family B (small) member 8)
- TOB1 (transducer of ERBB2, 1)
- GPX3 (glutathione peroxidase 3)
- PPP1R15A (protein phosphatase 1 regulatory subunit 15A)
- NUPR1 (nuclear protein 1, transcriptional regulator)
- H2BC12L (H2B clustered histone 12 like)

Down-regulated or lower (65):
DUSP6, PGAM1, POSTN, TLR4, LUM, HADH, APEX1, NPY, GINS1, ADD3, HMGB3, ACTN1, DPYD, KHDRBS3, CST1, CDCA4, HMGA2, ALDH1A3, MXRA7, VCAN, SULF1, H2AZ2, CCNA2, SVIL, DLGAP5,
NREP, MAGEA12, PLAT, KCNJ15, CCNF, PDE4B, IL13RA2, LDHB, DCK, SORL1, CXCL14, LGALS3BP, TOP2A, EPHA3, AREG, IGFBP6, TNC, TIAM1, COL4A2, UGT2B28, TNS3, SEPHS1, MELK, NRIP1, DUSP4,
MGP, KRT7, SPARC, SFRP1, TMX4, IGFBP5, ACP6, TSEN2, IGFBP7, EREG, ELK3, CDK1, NT5E, SYNM, ETV1

Set: LJP005 A375 24H-radicicol-3.33
